Set: Daidzin_SNU-1
Species: Homo sapiens
Database: Harmonizome dataset Tahoe Therapeutics Tahoe 100M Perturbation Atlas
Description: Daidzin perturbation in SNU-1 cell line (Tahoe Therapeutics)
Set type: drug perturbation
Association: gene-drug perturbation associations by differential expression of gene following drug perturbation
Measurement: gene expression by RNA-seq

Increased expression (100):
EEF1A1 EZR FLNB PDE4D CITED2 EEF2 RPL3 TXNRD1 GBE1 HDAC9 SOX6 ENO2 BNIP3 CENPF ADAM10 LPP AKAP9 SRRM2 PPP3CA ANXA1 GOLGA4 RPS2 EEF1G PICALM MLLT10
SBF2 PCBP2 BNIP3L RPS12 SHC1 CRIM1 NBAS VEGFA PKM ZNF608 SFPQ ITGB1 IMMP2L RPS6 AGAP1 NFAT5 N4BP2L2 DSCAM TMF1 FAT1 DNAJC5 MACF1 SMYD3 EIF4B ANKRD36
LUC7L3 B3GALT1 SETD5 PRRC2C PPP1R15A GOLGB1 KTN1 EGFR ECPAS SLC38A2 ASPH HSP90AB1 PRELID2 FNIP1 VMP1 PLXNA1 RPL37A HSPA9 YAP1 PDGFC PPM1L NPM1 HNRNPA1 NPAS2 POTEF
BIRC6 FNDC3B MGAT5 HIVEP2 DLG1 CCNY SAMD4A SPTAN1 SUCO ATP2A2 RAD23B GSE1 RBPJ HSP90AA1 RPL21 SET KMT2D GYS1 CACNB4 AMOTL2 TBC1D22A P4HA1 ANP32B RPL11 PDE4B

Decreased expression (100):
HSPA5, TPT1, AHNAK, HSP90B1, TMSB4X, S100A6, SSBP2, RBMS3, CPED1, BMP10, TNFRSF11B, NFE2L2, PTMA, ARL6IP1, RPL35A, ACTG1, RPS24, GARS1, RPLP1, NUCKS1, MDM2, LOC112694756, EIF4A2, IFI16, S100A4,
CCNI, NAP1L1, HSPH1, CANX, VDAC1, FTL, STAU1, RPL13A, GAPDH, ABI1, EML4, PARP14, NSD3, RSL1D1, HNRNPA2B1, RBM39, HIBCH, IFI6, ERO1A, ALDH1A2, RPL32, CSE1L, ZFAND3, WSB1, MZT1,
ST13, ARFGEF2, FOXP1, GNB1, LMAN1, MIPOL1, RPLP0, MAN2A1, RPS27A, H3-3B, SRP72, RAB1A, ZMYND8, STAT1, RHEB, EIF1, G3BP1, ARF1, CENATAC, PNRC1, SDCBP, IRF2BP2, LCORL, ANKRD10, TUBB,
MTHFD1L, RIGI, B2M, NAV2, DUSP6, CAMKMT, CD55, BCOR, RRBP1, ANTXR1, HNRNPH1, ARID4B, RPL4, TAF1D, AP3B1, AGPAT3, PIAS1, ANKRD17, PJA2, TAX1BP1, HSPB1, HDLBP, IARS1, RSRC1, PDIA4
